# CRCGN016_MCF10A.WT.HP_24H:G11

Organism: Homo sapiens
Source: Harmonizome dataset Carcinogenome Chemical Perturbation Carcinogenicity Signatures
Set type: small molecule perturbation
Association: gene-small molecule perturbation associations by differential expression of gene following small molecule perturbation
Measurement: gene expression by L1000 assay

erythrosine 33.66 um perturbation at 24 h in MCF10A.WT.HP (Carcinogenome)

Increased expression (17):
RELB AGR2 SLC37A4 OLFML2B ALAS1 IGF2BP2 TRAPPC4 MOK CCDC92 ID2 AARSD1 FCHO1 COA3 TXNL4B LAGE3 ICAM3 PALS2

Decreased expression (33):
- ARID4B (AT-rich interaction domain 4B)
- ITFG1 (integrin alpha FG-GAP repeat containing 1)
- KIF14 (kinesin family member 14)
- SLC25A46 (solute carrier family 25 member 46)
- UFM1 (ubiquitin fold modifier 1)
- HMGCS1 (3-hydroxy-3-methylglutaryl-CoA synthase 1)
- TXNDC9 (thioredoxin domain containing 9)
- MSMO1 (methylsterol monooxygenase 1)
- PRPF4 (pre-mRNA splicing tri-snRNP complex factor PRPF4)
- GDF15 (growth differentiation factor 15)
- TIMM17B (translocase of inner mitochondrial membrane 17B)
- PUF60 (poly(U) binding splicing factor 60)
- VDAC1 (voltage dependent anion channel 1)
- CYP51A1 (cytochrome P450 family 51 subfamily A member 1)
- MVD (mevalonate diphosphate decarboxylase)
- GNAS (GNAS complex locus)
- SCRIB (scribble planar cell polarity protein)
- CHRM3 (cholinergic receptor muscarinic 3)
- MTERF3 (mitochondrial transcription termination factor 3)
- STRA6 (signaling receptor and transporter of retinol STRA6)
- MOCS3 (molybdenum cofactor synthesis 3)
- DHCR7 (7-dehydrocholesterol reductase)
- SQLE (squalene epoxidase)
- RFC2 (replication factor C subunit 2)
- ATP6V1G1 (ATPase H+ transporting V1 subunit G1)
- CD58 (CD58 molecule)
- C4A (complement C4A (Chido/Rodgers blood group))
- PLEKHF2 (pleckstrin homology and FYVE domain containing 2)
- RALGDS (ral guanine nucleotide dissociation stimulator)
- CORO2A (coronin 2A)
- LHB (luteinizing hormone subunit beta)
- MVK (mevalonate kinase)
- ASPM (assembly factor for spindle microtubules)
